Organism: Homo sapiens
Source: Enrichr library LINCS L1000 Chem Pert
Set type: genes differentially expressed after treatment with a drug or compound
Resource: https://clue.io/

Up-regulated or higher (124):
- ACSF2 (acyl-CoA synthetase family member 2)
- ADH5 (alcohol dehydrogenase 5 (class III), chi polypeptide)
- AIRIM (AFG2 interacting ribosome maturation factor)
- AKAP1 (A-kinase anchoring protein 1)
- AKAP10 (A-kinase anchoring protein 10)
- AKR1C2 (aldo-keto reductase family 1 member C2)
- AKR1C3 (aldo-keto reductase family 1 member C3)
- ALAS1 (5'-aminolevulinate synthase 1)
- ALDH1B1 (aldehyde dehydrogenase 1 family member B1)
- ALDH7A1 (aldehyde dehydrogenase 7 family member A1)
- ANGPTL2 (angiopoietin like 2)
- ANKRA2 (ankyrin repeat family A member 2)
- ANXA2P2 (annexin A2 pseudogene 2)
- APAF1 (apoptotic peptidase activating factor 1)
- APBB2 (amyloid beta precursor protein binding family B member 2)
- APOC4 (apolipoprotein C4)
- APOE (apolipoprotein E)
- ARHGAP28 (Rho GTPase activating protein 28)
- ARL4C (ARF like GTPase 4C)
- ASGR2 (asialoglycoprotein receptor 2)
- ASH1L (ASH1 like histone lysine methyltransferase)
- ASPH (aspartate beta-hydroxylase)
- ATF5 (activating transcription factor 5)
- ATP6V0A1 (ATPase H+ transporting V0 subunit a1)
- ATP6V0E1 (ATPase H+ transporting V0 subunit e1)
- ATRX (ATRX chromatin remodeler)
- ATXN2L (ataxin 2 like)
- BAX (BCL2 associated X, apoptosis regulator)
- BNIP3 (BCL2 interacting protein 3)
- BRCA2 (BRCA2 DNA repair associated)
- C11orf71 (chromosome 11 open reading frame 71)
- C2orf72 (chromosome 2 open reading frame 72)
- C3orf36 (chromosome 3 putative open reading frame 36)
- CA12 (carbonic anhydrase 12)
- CA14 (carbonic anhydrase 14)
- CACNA1D (calcium voltage-gated channel subunit alpha1 D)
- CALCRL (calcitonin receptor like receptor)
- CAMK2B (calcium/calmodulin dependent protein kinase II beta)
- CAPN9 (calpain 9)
- CASQ2 (calsequestrin 2)
- CCDC144A (coiled-coil domain containing 144A)
- CCDC59 (coiled-coil domain containing 59)
- CCKBR (cholecystokinin B receptor)
- CCNA1 (cyclin A1)
- CCNA2 (cyclin A2)
- CCND2 (cyclin D2)
- CD164 (CD164 molecule)
- CD3E (CD3 epsilon subunit of T-cell receptor complex)
- CD8B (CD8 subunit beta)
- CDO1 (cysteine dioxygenase type 1)
- CEP85 (centrosomal protein 85)
- CHIC2 (cysteine rich hydrophobic domain 2)
- COL18A1 (collagen type XVIII alpha 1 chain)
- CRH (corticotropin releasing hormone)
- CTSS (cathepsin S)
- DAG1 (dystroglycan 1)
- DENR (density regulated re-initiation and release factor)
- DKK3 (dickkopf Wnt signaling pathway inhibitor 3)
- DLK2 (delta like non-canonical Notch ligand 2)
- DMAC2 (distal membrane arm assembly component 2)
- DNAH3 (dynein axonemal heavy chain 3)
- DNASE1L3 (deoxyribonuclease 1L3)
- DSG2 (desmoglein 2)
- DST (dystonin)
- DUSP1 (dual specificity phosphatase 1)
- EID1 (EP300 interacting inhibitor of differentiation 1)
- EPHA3 (EPH receptor A3)
- EPS8L1 (EPS8 signaling adaptor L1)
- ERBB3 (erb-b2 receptor tyrosine kinase 3)
- ESRRA (estrogen related receptor alpha)
- ETV2 (ETS variant transcription factor 2)
- FAM182B (family with sequence similarity 182 member B)
- FBXL14 (F-box and leucine rich repeat protein 14)
- FBXO24 (F-box protein 24)
- FGF8 (fibroblast growth factor 8)
- FOXN3 (forkhead box N3)
- FRMPD1 (FERM and PDZ domain containing 1)
- GADD45A (growth arrest and DNA damage inducible alpha)
- GHR (growth hormone receptor)
- GMFB (glia maturation factor beta)
- GNAI2 (G protein subunit alpha i2)
- GNAQ (G protein subunit alpha q)
- H2AX (H2A.X variant histone)
- HERC6 (HECT and RLD domain containing E3 ubiquitin protein ligase family member 6)
- HLA-F (major histocompatibility complex, class I, F)
- HMOX2 (heme oxygenase 2)
- HSPH1 (heat shock protein family H (Hsp110) member 1)
- IDH3B (isocitrate dehydrogenase (NAD(+)) 3 non-catalytic subunit beta)
- IKBKB (inhibitor of nuclear factor kappa B kinase subunit beta)
- IL17RC (interleukin 17 receptor C)
- ISOC1 (isochorismatase domain containing 1)
- KDM5A (lysine demethylase 5A)
- KIAA0753 (KIAA0753)
- KIT (KIT proto-oncogene, receptor tyrosine kinase)
- KYAT3 (kynurenine aminotransferase 3)
- MAP3K4 (mitogen-activated protein kinase kinase kinase 4)
- MELK (maternal embryonic leucine zipper kinase)
- MICOS10P1 (MICOS10 pseudogene 1)
- NPHP4 (nephrocystin 4)
- NPY (neuropeptide Y)
- NR4A2 (nuclear receptor subfamily 4 group A member 2)
- NSG2 (neuronal vesicle trafficking associated 2)
- PAGR1 (PAXIP1 associated glutamate rich protein 1)
- PLEKHH3 (pleckstrin homology, MyTH4 and FERM domain containing H3)
- PLS1 (plastin 1)
- POGLUT2 (protein O-glucosyltransferase 2)
- PPIG (peptidylprolyl isomerase G)
- PRCP (prolylcarboxypeptidase)
- PROS1 (protein S)
- PTMA (prothymosin alpha)
- RETREG2 (reticulophagy regulator family member 2)
- RIPOR1 (RHO family interacting cell polarization regulator 1)
- SDHAF3 (succinate dehydrogenase complex assembly factor 3)
- STUM (stum, mechanosensory transduction mediator homolog)
- TADA3 (transcriptional adaptor 3)
- TAF7L (TATA-box binding protein associated factor 7 like)
- TAF9B (TATA-box binding protein associated factor 9b)
- TEDC2 (tubulin epsilon and delta complex 2)
- TJP1 (tight junction protein 1)
- TRIM2 (tripartite motif containing 2)
- USP22 (ubiquitin specific peptidase 22)
- VCAM1 (vascular cell adhesion molecule 1)
- ZNF451 (zinc finger protein 451)
- ZNF586 (zinc finger protein 586)

Down-regulated or lower (96):
- AASDHPPT (aminoadipate-semialdehyde dehydrogenase-phosphopantetheinyl transferase)
- ACTR2 (actin related protein 2)
- ADCY1 (adenylate cyclase 1)
- AGER (advanced glycosylation end-product specific receptor)
- AKAP10 (A-kinase anchoring protein 10)
- AKTIP (AKT interacting protein)
- ARHGAP25 (Rho GTPase activating protein 25)
- ARHGAP26 (Rho GTPase activating protein 26)
- ARID5B (AT-rich interaction domain 5B)
- ASGR1 (asialoglycoprotein receptor 1)
- ASMT (acetylserotonin O-methyltransferase)
- ATP6V0C (ATPase H+ transporting V0 subunit c)
- AURKA (aurora kinase A)
- BAHCC1 (BAH domain and coiled-coil containing 1)
- BBS7 (Bardet-Biedl syndrome 7)
- BDKRB2 (bradykinin receptor B2)
- BEX4 (brain expressed X-linked 4)
- CAB39 (calcium binding protein 39)
- CACNA1I (calcium voltage-gated channel subunit alpha1 I)
- CADM4 (cell adhesion molecule 4)
- CALML5 (calmodulin like 5)
- CAMK2B (calcium/calmodulin dependent protein kinase II beta)
- CBS (cystathionine beta-synthase)
- CCT2 (chaperonin containing TCP1 subunit 2)
- CD6 (CD6 molecule)
- CDC27 (cell division cycle 27)
- CDK5RAP3 (CDK5 regulatory subunit associated protein 3)
- CDKN1C (cyclin dependent kinase inhibitor 1C)
- CDV3 (CDV3 homolog)
- CDX1 (caudal type homeobox 1)
- CISD1 (CDGSH iron sulfur domain 1)
- CLCNKB (chloride voltage-gated channel Kb)
- CLN3 (CLN3 lysosomal/endosomal transmembrane protein, battenin)
- CMKLR1 (chemerin chemokine-like receptor 1)
- COA1 (cytochrome c oxidase assembly factor 1)
- COL6A1 (collagen type VI alpha 1 chain)
- CROCC (ciliary rootlet coiled-coil, rootletin)
- CSPG5 (chondroitin sulfate proteoglycan 5)
- CTNND1 (catenin delta 1)
- CTRB2 (chymotrypsinogen B2)
- CUL9 (cullin 9)
- DAXX (death domain associated protein)
- DMAC2L (distal membrane arm assembly component 2 like)
- DOCK6 (dedicator of cytokinesis 6)
- DTNA (dystrobrevin alpha)
- ELAVL1 (ELAV like RNA binding protein 1)
- EPHA3 (EPH receptor A3)
- FAM171A1 (family with sequence similarity 171 member A1)
- FBXO28 (F-box protein 28)
- FGFR2 (fibroblast growth factor receptor 2)
- FOXF1 (forkhead box F1)
- GOLPH3 (golgi phosphoprotein 3)
- GPR137 (G protein-coupled receptor 137)
- HAVCR1 (hepatitis A virus cellular receptor 1)
- HFE (homeostatic iron regulator)
- HILPDA (hypoxia inducible lipid droplet associated)
- IHH (Indian hedgehog signaling molecule)
- KCND3 (potassium voltage-gated channel subfamily D member 3)
- KHDC4 (KH domain containing 4, pre-mRNA splicing factor)
- L1CAM (L1 cell adhesion molecule)
- LILRB3 (leukocyte immunoglobulin like receptor B3)
- LOC100170939
- LPGAT1 (lysophosphatidylglycerol acyltransferase 1)
- LRRC15 (leucine rich repeat containing 15)
- METRN (meteorin, glial cell differentiation regulator)
- METTL4 (methyltransferase 4, N6-adenosine)
- MNAT1 (MNAT1 component of CDK activating kinase)
- MYBL2 (MYB proto-oncogene like 2)
- NIPSNAP1 (nipsnap homolog 1)
- NOC2L (NOC2 like nucleolar associated transcriptional repressor)
- NPRL2 (NPR2 like, GATOR1 complex subunit)
- NRP2 (neuropilin 2)
- NUS1P3 (NUS1 pseudogene 3)
- NUSAP1 (nucleolar and spindle associated protein 1)
- PCMT1 (protein-L-isoaspartate (D-aspartate) O-methyltransferase)
- PGRMC1 (progesterone receptor membrane component 1)
- PRR15L (proline rich 15 like)
- PSMD10 (proteasome 26S subunit, non-ATPase 10)
- PUM2 (pumilio RNA binding family member 2)
- RECK (reversion inducing cysteine rich protein with kazal motifs)
- RFX5 (regulatory factor X5)
- RPAP1 (RNA polymerase II associated protein 1)
- SH3BP5 (SH3 domain binding protein 5)
- SMNDC1 (survival motor neuron domain containing 1)
- STAT5B (signal transducer and activator of transcription 5B)
- TMCO1 (transmembrane and coiled-coil domains 1)
- TNPO2 (transportin 2)
- TSPAN3 (tetraspanin 3)
- TUBB6 (tubulin beta 6 class V)
- UBE2L6 (ubiquitin conjugating enzyme E2 L6)
- VPS72 (vacuolar protein sorting 72 homolog)
- WNT6 (Wnt family member 6)
- ZNF783 (zinc finger protein 783)
- ZNF79 (zinc finger protein 79)
- ZNHIT2 (zinc finger HIT-type containing 2)
- ZNHIT6 (zinc finger HIT-type containing 6)

Gene list: CPC012 HT29 6H-vorinostat-10.0
